Organism: Homo sapiens
Source: Harmonizome dataset NIBR DRUG-seq U2OS MoA Box Gene Expression Profiles
Set type: drug perturbation
Association: gene-drug perturbation associations by differential expression of gene following drug perturbation
Measurement: gene expression by RNA-seq

Increased expression (9):
PPDPF SNRPD2 TNNT1 RPL32 SPCS1 TIMM8B SF3B6 ARMC6 RANGAP1

Decreased expression (51):
- CDCA2 (cell division cycle associated 2)
- JPT1 (Jupiter microtubule associated homolog 1)
- DENND1A (DENN domain containing 1A)
- SMARCD3 (SWI/SNF related BAF chromatin remodeling complex subunit D3)
- ARPP19 (cAMP regulated phosphoprotein 19)
- RPS27A (ribosomal protein S27a)
- ARPC2 (actin related protein 2/3 complex subunit 2)
- RPS8 (ribosomal protein S8)
- PPP2CB (protein phosphatase 2 catalytic subunit beta)
- YIPF1 (Yip1 domain family member 1)
- SNRPC (small nuclear ribonucleoprotein polypeptide C)
- CASP3 (caspase 3)
- FITM2 (fat storage inducing transmembrane protein 2)
- PCF11 (PCF11 cleavage and polyadenylation factor subunit)
- MPC1 (mitochondrial pyruvate carrier 1)
- COMMD3-BMI1 (COMMD3-BMI1 readthrough)
- MRPL15 (mitochondrial ribosomal protein L15)
- MBOAT2 (membrane bound glycerophospholipid O-acyltransferase 2)
- RPL9 (ribosomal protein L9)
- RTCB (RNA 2',3'-cyclic phosphate and 5'-OH ligase)
- POMZP3 (POM121 and ZP3 fusion)
- HNRNPA3 (heterogeneous nuclear ribonucleoprotein A3)
- RPS3A (ribosomal protein S3A)
- MGAT5B (alpha-1,6-mannosylglycoprotein 6-beta-N-acetylglucosaminyltransferase B)
- LSM1 (LSM1 homolog, mRNA degradation associated)
- MIEN1 (migration and invasion enhancer 1)
- PPP1CB (protein phosphatase 1 catalytic subunit beta)
- SRSF3 (serine and arginine rich splicing factor 3)
- STRN (striatin)
- TMEM18 (transmembrane protein 18)
- XPNPEP3 (X-prolyl aminopeptidase 3)
- UQCRQ (ubiquinol-cytochrome c reductase complex III subunit VII)
- PGAM4 (phosphoglycerate mutase family member 4)
- MIS18A (MIS18 kinetochore protein A)
- PSMA5 (proteasome 20S subunit alpha 5)
- TOMM70 (translocase of outer mitochondrial membrane 70)
- NAT8 (N-acetyltransferase 8 (putative))
- FDFT1 (farnesyl-diphosphate farnesyltransferase 1)
- ERLEC1 (endoplasmic reticulum lectin 1)
- MRPL33 (mitochondrial ribosomal protein L33)
- ZMPSTE24 (zinc metallopeptidase STE24)
- ARHGAP29 (Rho GTPase activating protein 29)
- CNOT6 (CCR4-NOT transcription complex subunit 6)
- HENMT1 (HEN methyltransferase 1)
- INO80C (INO80 complex subunit C)
- SGSM2 (small G protein signaling modulator 2)
- TMEM126B (transmembrane protein 126B)
- RPS12 (ribosomal protein S12)
- TMSB10 (thymosin beta 10)
- DNAJA1 (DnaJ heat shock protein family (Hsp40) member A1)
- ARHGAP11A (Rho GTPase activating protein 11A)

Gene list: AF-16-IB77_1uM
Dose=1uM, Sew2871, S1PR1 agonist;Lysophospholipid edg1 (S1P1) Receptor Agonists targeting S1PR1 (Novartis, 4077460)
Link: https://pubchem.ncbi.nlm.nih.gov/compound/4077460
